Set: PAK2 knockdown 96h PC3
Species: Homo sapiens
Database: Enrichr library L1000 Kinase and GPCR Perturbations
Set type: genes differentially expressed after knockdown, knockout, mutation or overexpression of the named gene
Resource: https://clue.io/

Up-regulated or higher (300):
GRN, RPGR, TNNT3, FMO5, P2RY4, NCF4, KAT6B, KRT36, CYRIA, DOP1B, COL6A1, TBX4, CACNG1, NEUROD2, H4C7, ANXA2P3, CBX8, MAN1B1, ARMH3, KLHL28, SAMD4B, BLCAP, TOP6BL, CTNNA1, FAM224A,
HTRA1, ASMTL-AS1, DRD5, DDR1-DT, EFNB1, PCDHGA11, EIF3A, CEBPD, ARHGEF15, AFDN, PHLDA3, DGCR2, LRP2BP, TTC38, OBSCN, H2AC4, ZKSCAN7, CLEC2B, LIN37, SMAD6, NOTCH1, HS1BP3, PTGIR, CD93, MLH3,
BPI, MEGF8, KDSR, BICRA, CBLB, H3C8, SLC2A9, ALOX12P2, IGKV1D-8, BCORL1, SMARCA1, NPHP4, SLC9A3, ELSPBP1, INTS1, OR11A1, KSR1, TBX6, TRPC1, FASTK, CCDC87, LPAL2, RAPGEF4, FAM162A, AFF3,
NUDT7, ENPP1, KIAA0753, TM4SF5, TPPP, MBTD1, ZNF613, ZNF821, FSCN2, AARS1, OR3A1, CORO1A, NCSTN, PISD, NHLH2, ZNF688, IFNA6, BTBD8, MGAT1, MYO1F, POLL, FHIT, WSCD2, IST1, DRD2,
CUL9, MKRN3, CDIP1, CFAP46, NAGK, ZNF667, ANGPTL7, MASP1, TOX4, CROCCP3, LY6G6E, SPATA31C2, GAB1, ACACB, RBP4, PPIL6, TRABD, PFKFB2, PLPPR3, FBXW4P1, CD33, IGHA1, SZT2, TRAPPC9, CUEDC2,
FBXO41, ECH1, KCNMB3, ZC3H7B, NES, NECTIN2, MEOX2, ST8SIA3, SLC24A2, TULP1, PTPRA, KDM4C, RBBP5, MAPK7, OMP, HOXA4, GLG1, PDE4C, EDA, RAD52, TXNIP, OR1F2P, EPB41L4A-DT, KANK3, DGKQ,
POFUT2, EXOC1, CTDSPL, GRM3, CCN6, ZFP36, DDR2, CCDC9, SLC1A7, TRAPPC6A, CYP46A1, SYT12, ADGRG3, MTMR10, GPATCH8, TRPC2, APBB1, STC1, SLC27A3, RAI1, SOCS3, CANT1, H2BC7, BAIAP3, CDH18,
LOC157562, OR2F2, HRH3, EEA1, RGS9, SLC13A2, VIL1, GSDMB, CTC1, SIX2, TAOK2, IL22RA1, IFT122, DRD1, BOK, SPEG, ADRA1D, PMM1, CCL2, HS6ST1, GRM2, NAA80, HSPB3, KLK13, GGA1,
MCF2, UCN, ERCC1, CLDN9, ZNF155, OTOF, CEBPB, PPP2R3A, MRTFA, SMARCC2, KCNQ3, CYRIB, P2RX6, TTTY15, REEP2, CYP2C9, ZNF580, SOX4, ARHGEF3, DYNC1I2, YBX3, SPATA1, PDE1C, KCND1, FOXC2,
CD101, CAMK1G, MTCL2, ALX3, THOC1, ZNF589, PCDHA6, LOC100287590, GOLGA2P5, KDM8, AICDA, TGIF2, SNHG3, ZNF208, CDR1, MIEF1, CEACAM3, TP53I11, LMAN2, ARHGAP22, PITPNM1, BMP10, TUBB7P, SCN8A, ODR4,
DDX27, TCEAL1, PSMD5, UNKL, COQ8B, SLC4A5, ALPK1, GTPBP1, RIPK4, UBXN4, PCBP1, MUC3A, CASP10, IGFBP2, KNOP1, GPR12, AMBP, HOXD11, PRAMEF10, NDRG1, HCG9, PCDHA5, NGLY1, FGD2, NIPBL,
CXCL2, ADCY9, HTR4, MTNR1A, MUC2, TAFAZZIN, NMRK2, INHBE, S100PBP, COL8A1, IL36A, ALG12, MAD1L1, POLR2A, NEK11, WLS, TWF2, ADARB2, SSUH2, EFNA5, ESRRB, KBTBD2, MAP2K7, PDE4DIP, TCAF1

Down-regulated or lower (300):
SDHB, HADH, CCDC28B, C1QL1, GUCA1B, KCNA4, WDR77, HEATR1, NCAPG2, PRMT3, PIP5K1A, WNT8B, MCOLN3, RAD17, MYLK, TTTY2, RPS15, OR1G1, RFC5, TIMELESS, FOXRED2, TM9SF1, RACK1, H4C6, MCM3,
PGBD5, GABRA3, FIRRM, ZMAT5, CCDC70, IGSF3, PDPR, CNTN1, PGK2, LYRM1, MTMR14, TCP11, SNHG20, SGPP1, CRYGC, ACRV1, KCNV1, RPL28, CENPE, JAM3, CDC45, PPY2P, SCN9A, ANXA3, ADAM5,
PARP1, GLI2, MECP2, PIN1, ALOXE3, CAPZA1, MPL, DDX4, LLGL1, CHAC1, TAF6L, LSG1, BECN1, BIRC5, ITSN2, LBR, LPCAT3, NHEJ1, EXO1, GTSE1, GDAP2, ISCA1, CAMK2G, DDX39A, HMGXB3,
PRRG2, IL9, DZIP3, TGFBRAP1, PSG2, FKRP, ARRB1, TUBA8, BCKDK, APPL1, ACAA1, TLK2, SH3BP5, ATG3, MGA, HTR7P1, SLC19A1, APIP, GP6, USP49, FANCI, RAD54B, PRC1, RHBDL1, RSU1,
CD8B, MED25, JAK3, TAAR3P, MC2R, UCHL5, HLA-DMA, CHTOP, YIF1B, GAB2, STAT4, PTPN11, RAB28, CDC6, BAD, ILK, PTPRJ, SENP5, EXOSC2, DEPTOR, DMTN, NTN3, COL18A1, ACSBG1, TMEM242,
RPS24, SLIT1, HLA-DMB, KIF5A, ODAM, EIF4B, NFKB2, PPM1G, CYP20A1, GAGE1, SLC17A2, AHCTF1, ARL2BP, DMAC2L, C16orf95, LIG4, CA5BP1, SLC4A1AP, ARL4D, ENOPH1, SLC7A6, LOC100128640, DICER1, XPO6, KIF15,
EIF3J, PMPCB, KIR3DX1, ZNF695, DONSON, RBBP9, SERP1, RNF126P1, BUB1, RPL13P5, DDB1, MYO5A, CLN6, LINC00837, UBE2H, AKAP6, GFOD2, POP1, PVR, OPA3, MMS19, MTDH, MAU2, KRTAP4-7, DHODH,
SLC39A14, SRP9, STAM2, BFSP2, GSG1, DNTTIP2, ATP6V1C1, RABL3, SLC9A2, EPHA5, GABRA6, MAN1A2, HSP90AA1, CBL, REV1, NDRG4, WNT4, ATF7, NUS1P3, BRIP1, EIF2B1, ZNF343, KBTBD4, ERLIN2, RBMXL2,
GIN1, DENND4B, INCENP, RRP1B, CSN2, ZNF274, CYP26B1, GMCL1, BAG5, ADCY10, LANCL2, MXD3, MEN1, UBE3C, NUBP2, RABIF, PTPRS, PI4KB, P2RY1, ATXN3, OMG, HAUS5, RPS20, CNTN6, TEDC2,
TMEM208, PRKN, NCKAP1, SMC1A, SNX5, KRT37, CDT1, SPP1, SCAND2P, EMC1, CELF3, NCS1, CDH20, PTTG1, TRPM1, CYP2C19, DDX46, AGFG1, IFT57, DECR2, TRAF2, EPHA7, GSTT2, PRKAG2, SNRNP27,
ORC5, RNF7, HEXA, ASCL1, SLC12A1, UBQLN3, CYLC2, CDK4, GTF2F2, SAE1, HSPA4L, SMIM2, TBC1D19, PCNA, HTR2A, GTF2A2, FOXD2, ANKS1B, PMS2P5, RAB6A, TMEM160, PPP2R5D, NUDT15, MORC3, URB2,
THAP11, SRSF2, GYPC, CCDC134, ZNF646, RPP30, BRCA1, AACS, CEP76, NUP88, SLC18A1, NR2C2, NRTN, GP1BB, SYT2, POLDIP3, MAFK, SLC25A31, CADPS, MAPKAPK5, GART, GNPDA1, MYH1, INPP4A, PNLIP
